Gene set: Genes Changed In HD Fibroblasts Treated With ZFP-C Vs Control GSE127820
Species: Mus musculus
Database: Enrichr library HDSigDB Mouse 2021
Study: GSE127820
Set type: gene signatures collected for Huntington's disease research
Resource: https://www.hdinhd.org/

Genes (1680):
Aagab, Abce1, Abhd10, Abhd16a, Abhd17a, Abhd17c, Abhd2, Abi1, Abr, Abraxas2, Acbd5, Ackr3, Aco1, Acot4, Acot8, Acp2, Acsl1, Acsl3, Actc1, Actr2, Actr3, Acvrl1, Ada, Adam10, Adam12,
Adam17, Adam19, Adam21, Adamts4, Adcy7, Add3, Adk, Adm2, Adora2b, Adprs, Adra2a, Adrm1, Aff2, Aga, Agfg2, Ago1, Agpat5, Ahcyl1, Ahcyl2, Ahnak2, Aida, Aifm2, Ak1, Ak4, Akap7,
Aldh1a3, Aldh3a2, Aldoc, Alg14, Alg2, Als2, Amacr, Amd1, Amdhd2, Amn1, Amot, Amotl1, Ampd2, Anapc13, Anapc5, Angpt1, Angptl1, Ankdd1a, Ankmy2, Ankrd11, Ankrd13a, Ankrd28, Ano3, Antxr1, Anxa10,
Anxa4, Ap3d1, Ap5s1, Apba3, Apoc3, Apol6, Appbp2, Aqp1, Arcn1, Arf1, Arf5, Arf6, Arhgap18, Arhgap22, Arhgap27, Arhgef12, Arhgef28, Arid1b, Arid4b, Arih2, Arl4c, Armcx1, Armcx6, Arpc2, Arpc5l,
Arpp19, Arrdc3, Arsb, Arsk, Arv1, Asah1, Asap3, Asb13, Asb7, Ascc1, Ascc3, Asph, Asphd2, Atad1, Atad3a, Atf4, Atg101, Atg4a-ps, Atg4c, Atg9a, Atg9b, Atp10d, Atp11b, Atp13a2, Atp1a2,
Atp2a2, Atp2b1, Atp2b4, Atp6ap1l, Atp6v0a2, Atp6v1a, Atp6v1c1, Atp6v1d, Atpsckmt, Atrn, Atxn1, Atxn2, Atxn7, Aurka, Azi2, B2m, B3galt4, B3glct, Baalc, Babam2, Bace1, Basp1, Batf2, Bbc3, Bbof1,
Bbx, Bcat1, Bccip, Bcl2l13, Bcl6, Bcl7b, Bdnf, Bicd2, Bivm, Bloc1s5, Blzf1, Bmf, Bmp2, Bmp8a, Bnip3, Bnip3l, Bola1, Borcs7, Bpgm, Bpnt2, Braf, Brap, Bri3bp, Bst2, Btbd3,
Btbd6, Btf3l4, Btg1, Bzw2, C1galt1c1, C1rl, C2cd2, Cables1, Cachd1, Cacna1a, Calcoco2, Calm1, Calml4, Camk2d, Camk2g, Camk2n1, Cap1, Capn2, Casp1, Casp7, Casp8, Cast, Cav1, Cavin1, Cavin4,
Cbln4, Cbr4, Cbx2, Cbx3, Cbx6, Ccdc14, Ccdc150, Ccdc22, Ccdc50, Ccdc85a, Ccdc90b, Ccl2, Ccl7, Ccm2, Ccn2, Ccng2, Ccni, Ccny, Ccrl2, Cct4, Cd109, Cd14, Cd40, Cd46, Cd7,
Cdc26, Cdc42ep3, Cdca4, Cdh11, Cdh13, Cdip1, Cdk14, Cdk5rap2, Cdk6, Cdkn1a, Cdr2, Cdr2l, Cdyl, Ceacam2, Cebpb, Cemip2, Cep131, Cep290, Cep57l1, Cep97, Cers2, Cfap298, Cfb, Cfl2, Cflar,
Chchd4, Chchd6, Chmp2b, Chn1, Chpf2, Chrac1, Chst2, Chsy1, Cited4, Ciz1, Ckb, Clcf1, Cldn12, Cldn23, Cldnd1, Clint1, Cln5, Clpb, Clpp, Clstn3, Cltc, Clu, Cmklr1, Cmpk2, Cmtm6,
Cnep1r1, Cnksr2, Cnn3, Cnot6l, Cnot7, Cnot8, Cnot9, Cnp, Cnpy3, Cnpy4, Cog2, Cog5, Col10a1, Col4a1, Col5a3, Col6a3, Col7a1, Commd7, Comtd1, Copg1, Coprs, Coq10a, Coro2b, Cox15, Cped1,
Cpt2, Creb3, Creb5, Crebrf, Crebzf, Cript, Crtap, Cry2, Cryab, Csnk1g3, Csnk2b, Csrp3, Ctbp2, Ctbs, Cthrc1, Ctnna1, Ctnnal1, Ctnnbip1, Ctnnbl1, Ctsa, Ctsg, Ctss, Ctxn3, Cul3, Cul4b,
Cxcl10, Cxcl11, Cxcl14, Cxcl16, Cxcl3, Cxcl5, Cxxc5, Cyb561d2, Cyb5d2, Cyc1, Cyp24a1, Cyrib, Dact3, Daglb, Dapk2, Daxx, Dazap1, Dcbld2, Dcun1d1, Dcun1d2, Dcun1d4, Ddb1, Ddit4, Ddit4l, Ddx39a,
Ddx54, Ddx59, Ddx60, Dedd, Dele1, Dennd5b, Dffa, Dffb, Dgcr6, Dgcr8, Dglucy, Dhcr24, Dhps, Dhrs7, Dhx40, Dhx58, Diaph1, Dimt1, Dip2c, Disp2, Dlg2, Dlgap1, Dmac1, Dnaaf5, Dnah11,
Dnaja2, Dnajb4, Dnajb9, Dnajc10, Dnajc14, Dnajc17, Dnajc5, Dnajc9, Dner, Dnmt1, Dnttip1, Dock4, Dock5, Dolpp1, Dpf1, Dpp4, Dpyd, Dpysl2, Dpysl3, Dsel, Dusp1, Dusp10, Dusp18, Dvl1, Dym,
Dync1i2, Dynlt5, Dyrk2, Dzip3, E2f7, Ebp, Ece2, Ecpas, Ecscr, Edc4, Edem1, Edn1, Efemp1, Efhd2, Efnb1, Efnb2, Eftud2, Egr1, Egr3, Ehd3, Ehhadh, Ei24, Eif1, Eif2ak2, Eif2ak3,
Eif3i, Eif4e2, Eif4g2, Eif5, Eif5b, Elavl1, Elf2, Elk1, Elovl5, Emc10, Emcn, Emilin1, Emilin3, Emp1, Enc1, Enkd1, Enpp1, Enpp2, Entpd4, Epdr1, Epgn, Epha4, Ephb2, Epm2aip1, Epn1,
Eral1, Erbin, Ercc1, Erg, Erich1, Erich2, Erp29, Etv1, Etv2, Ewsr1, Exd2, Exosc4, Ext1, Extl3, Faap100, Faap20, Fam110b, Fam124a, Fam162a, Fam171a1, Fam171b, Fam174c, Fam180a, Fam20c, Fam234b,
Fam50b, Fam76a, Fam98a, Farp1, Fastkd1, Fblim1, Fbxo47, Fbxo6, Fbxo9, Fbxw5, Fcho2, Fchsd1, Fchsd2, Fdps, Fdx1, Fem1c, Fen1, Fez2, Fgd6, Fgf5, Fgfbp3, Fgfr1, Fhit, Fhl2, Filip1l,
Fis1, Fkbp11, Fkbp14, Fkbp1b, Fkbp4, Fkbpl, Flnc, Fmr1, Fn1, Fndc3b, Fndc4, Foxf1, Foxo3, Foxq1, Frmd4a, Fst, Ftsj1, Furin, Fus, Fut8, Fzd4, Fzd7, Gabarapl1, Gabbr2, Gabpa,
Gadd45a, Gadd45b, Gak, Gal3st4, Galnt15, Galnt5, Gas6, Gata6, Gatad2a, Gbp2b, Gbp5, Gbp7, Gca, Gch1, Gclc, Gdap2, Gdf15, Gdf6, Gdpd5, Gemin5, Gemin8, Gfpt2, Ghdc, Gins3, Git2,
Gjc1, Glb1, Glipr1, Glis2, Glrx, Gls, Glud1, Gmeb1, Gmppb, Gmpr2, Gnai1, Gnai2, Gnb4, Gnb5, Gnpnat1, Golga3, Gorasp2, Gpbp1, Gpbp1l1, Gpc1, Gpc4, Gpcpd1, Gpm6a, Gpn1, Gpr137c,
Gpr153, Gpr176, Gprasp3, Gprc5a, Gpsm2, Grem2, Grk5, Grk6, Grsf1, Grtp1, Gse1, Gspt1, Gsr, Gsta13, Gtf2h1, Gtf2ird2, Gtf3a, Gtf3c1, Gtpbp4, Gtpbp8, Gucy1b1, Gulp1, Gykl1, H2ac19, H6pd,
Hapln1, Has2, Hbp1, Hcfc1, Hcfc1r1, Hdac2, Hdac6, Hdgfl3, Hdlbp, Hdx, Hebp1, Hecw2, Heph, Herc2, Herc6, Herpud2, Hes1, Hexa, Hexim2, Hgf, Higd2a, Hivep3, Hk2, Hmg20b, Hmga2,
Hmgb1, Hmgcr, Hmgn5, Hmgxb3, Hmox1, Hnrnpab, Hnrnpd, Hnrnpr, Hnrnpul1, Homer2, Homer3, Hook3, Hoxb2, Hpcal1, Hrct1, Hrh1, Hrh2, Hs2st1, Hs3st3a1, Hs3st3b1, Hs6st1, Hsd17b10, Hsdl2, Hsp90aa1, Hsp90ab1,
Hspa1a, Hspa1b, Hspa5, Hspb2, Hspb8, Hsph1, Htr2a, Htra1, Htra2, Htt, Hyou1, Icam1, Id1, Id3, Id4, Ide, Idh1, Idh3a, Ido1, Ier5l, Ifi30, Ifi35, Ifih1, Ifit2, Ifitm1,
Ifitm2, Ifna14, Ifnar2, Ifnb1, Ifrd1, Ift70a2, Il11, Il15ra, Il18bp, Il18r1, Il1r1, Il1rl1, Il20rb, Il22ra1, Il27ra, Il33, Ilf2, Immt, Impdh1, Ina, Inpp4b, Inpp5a, Ints10, Ints7, Ints9,
Ipo7, Ipo9, Iqcb1, Irak3, Irf1, Irf2, Irf2bp2, Irf2bpl, Irf9, Irgq, Irs1, Isca1, Isg20, Itfg2, Itga3, Itga5, Itga6, Itgb7, Itm2a, Itm2b, Jade2, Jag1, Jagn1, Jak2, Jdp2,
Jmjd6, Josd1, Kank1, Kat2b, Katnal1, Kbtbd2, Kbtbd6, Kbtbd7, Kbtbd8, Kcmf1, Kcnj12, Kcnj15, Kcnk1, Kcnk6, Kctd12, Kdelr2, Kdm1a, Kdm3a, Khdrbs1, Khdrbs3, Kif13a, Kif1b, Kif26b, Kif3b, Kif3c,
Kif7, Klf10, Klf11, Klf16, Klf3, Klf4, Klf6, Klhl42, Kpna4, Krt16, Krt33a, Krtap1-4, Krtap2-21, Krtap9-21, Krtcap2, Ktn1, Kxd1, L3mbtl2, Lacc1, Lamp1, Lamp2, Lancl2, Laptm5, Large1, Larp4,
Lasp1, Layn, Lbr, Leprotl1, Letm2, Lfng, Lgals3bp, Lgals8, Lgals9, Lhfpl2, Lifr, Limch1, Limk2, Lin54, Lin7b, Lipa, Lman2l, Lmcd1, Lmo2, Lonp1, Lox, Loxl4, Lpgat1, Lpxn, Lrfn4,
Lrfn5, Lrp11, Lrp8, Lrpprc, Lrrc32, Lrrc55, Lrrc59, Lrrc75b, Lrrc8a, Lrrfip2, Lsamp, Ltbp3, Ly6g5b, Ly6k, Ly96, Lypd6b, Lztr1, Mab21l1, Macroh2a1, Maged1, Magi1, Magi3, Mak16, Mamld1, Man1a2,
Man2a1, Manf, Map1a, Map1b, Map2, Map2k4, Map3k20, Map3k7cl, Map4k4, Mapk1, Mapk9, Mapkap1, Mapkapk3, Mapkbp1, Mapre1, Marchf4, Mat2a, Max, Maz, Mbd3, Mbd5, Mbnl1, Mboat7, Mchr1, Mcmbp,
Mcub, Mdn1, Med27, Mettl27, Mettl9, Mfap3l, Mfsd1, Mfsd2a, Mgll, Mical2, Micall1, Micos13, Mkks, Mlec, Mllt11, Mllt3, Mmp16, Mok, Morf4l2, Mov10, Moxd1, Mpdu1, Mprip, Mr1, Mreg,
Mrpl24, Mrpl3, Mrpl33, Mrpl34, Mrpl35, Mrpl42, Mrpl54, Mrps16, Mrps24, Mrps28, mt-Nd1, Mtcl2, Mtmr11, Mtrf1, Mtrf1l, Mutyh, Mvb12a, Mx2, Mxd3, Mxi1, Mxra7, Myadm, Myb, Myd88, Myh9,
Myl6b, Myo5a, Myo6, Mzf1, Naa38, Naaa, Nap1l1, Nap1l3, Nav3, Nbea, Nckap5, Ncoa3, Ncoa5, Ncoa7, Ndc1, Ndrg1, Ndrg3, Ndst1, Ndufa3, Nectin1, Nedd4l, Negr1, Neil1, Nek6, Nelfcd,
Nes, Neto2, Neurl2, Nf2, Nfatc2, Nfatc2ip, Nfe2l2, Niban2, Nipal2, Nipsnap1, Nipsnap3b, Nisch, Nkx3-1, Nmi, Nod2, Nol10, Nol4l, Nop56, Nos1, Notch2, Notch3, Npas2, Npc2, Nphp4, Npl,
Npm1, Npr3, Nqo1, Nr2f2, Nr4a1, Nrde2, Nrep, Nrn1, Nrp1, Nrp2, Nrsn2, Nsf, Nsfl1c, Nsmaf, Nsun2, Nt5c2, Nt5dc3, Nthl1, Nub1, Nucleolin, Nudc, Nudcd1, Nudcd3, Nudt4, Numbl,
Nup160, Nup188, Nupr1, Nxn, Ogfod1, Ogfr, Ogt, Ola1, Ophn1, Orai2, Orc4, Osbpl11, Osbpl1a, Osbpl3, Osbpl8, Osr2, Otud3, P2rx5, P3h1, P3h2, P4ha3, Pabpc4, Pacsin3, Pafah2, Palld,
Pamr1, Papola, Papolb, Pappa, Papss2, Paqr5, Paqr7, Parp3, Parp4, Parp9, Parvb, Pax9, Pbx3, Pcbp2, Pcdh19, Pcdh7, Pcdha1, Pcgf5, Pck2, Pcmtd1, Pcolce2, Pcsk1, Pcsk9, Pcyox1, Pcyt1a,
Pdcd1lg2, Pdcd4, Pde4b, Pde4dip, Pde5a, Pde7b, Pdgfd, Pdia4, Pdk1, Pdlim4, Pdpn, Pds5b, Pdxp, Pdzrn3, Peak1, Pemt, Penk, Per2, Pex19, Pfas, Pfn2, Pgd, Pgf, Pgk1, Pgm3,
Pgp, Pgrmc1, Phactr2, Phf11c, Phf20l1, Phf21a, Phf23, Phkg2, Phlda1, Phlda2, Phldb2, Pi16, Pi4k2b, Pi4ka, Pigf, Pik3c2a, Pik3cd, Pik3ip1, Pim1, Pip4k2a, Pip4p2, Pithd1, Pitpna, Pitpnm3, Pitrm1,
Pitx2, Pkig, Pla2g1b, Pla2r1, Plaur, Plbd1, Plcxd1, Plekhf1, Plod3, Plpp1, Plpp5, Pls3, Plscr1, Plscr4, Pltp, Plxna4, Plxnb2, Pmaip1, Pmepa1, Pmp22, Pnisr, Pnp, Pnpla6, Pnpt1, Podnl1,
Podxl, Pofut1, Poglut2, Polk, Polm, Polr2c, Polr3h, Pom121, Porcn, Postn, Ppara, Ppard, Ppig, Ppm1a, Ppm1g, Ppm1n, Ppp1ca, Ppp1cc, Ppp1r13l, Ppp1r14c, Ppp1r15a, Ppp1r1c, Ppp1r21, Ppp1r3c, Ppp2r2a,
Ppp3ca, Ppp3cb, Ppp4c, Ppp6r2, Ppp6r3, Ppt1, Praf2, Prdm10, Prdm8, Prdx6, Prepl, Prex1, Prickle1, Prkab1, Prkacb, Prkar1a, Prmt6, Prmt7, Procr, Prok2, Prorp, Prps1, Prr27, Prr5, Prr7,
Prrx1, Prss23, Psap, Psd4, Psmb8, Psmb9, Psmc1, Psmd10, Psmd11, Psmd2, Psmd3, Psmd7, Psme1, Psme4, Ptbp1, Ptdss1, Pter, Ptger2, Ptger4, Ptgfr, Ptgir, Ptgr2, Ptgs1, Ptgs2, Pthlh,
Ptp4a1, Ptp4a2, Ptpn12, Ptpn3, Ptprb, Ptpre, Ptprk, Pts, Pttg1ip, Pum2, Pura, Pus3, Pwwp3a, Pxk, Pxylp1, Pycard, Pygb, Qser1, Qsox2, Qtman, Rab10, Rab1a, Rab23, Rab24, Rab29,
Rab38, Rab3a, Rabac1, Rabl3, Rad23a, Rai1, Ralgps2, Ranbp9, Rap2c, Raph1, Rasa1, Rbbp9, Rbck1, Rbm14, Rbm39, Rbm43, Rbms1, Rbpj, Rcan1, Reep5, Rexo2, Rflna, Rflnb, Rfx8, Rgcc,
Rgmb, Rgs10, Rgs4, Rhbdd1, Rhob, Rhobtb2, Rhobtb3, Rhoq, Ric8a, Rimklb, Rims1, Ripk4, Rmp64, Rnaseh1, Rnd3, Rnf121, Rnf128, Rnf13, Rnf130, Rnf145, Rnf213, Rnf215, Rnf7, Robo3, Ror1,
Rpain, Rpgr, Rpp30, Rps26, Rps6ka5, Rptor, Rragc, Rras2, Rrn3, Rrp15, Rsad1, Rsad2, Rsph6a, Rsrp1, Rtf2, Rtp4, Rufy3, Runx2, Rusc1, S100a16, S100g, S1pr3, Sac3d1, Samd3, Samd9l,
Samhd1, Sash1, Sat1, Satb1, Sbds, Scamp1, Scarf2, Schip1, Scube2, Sdc4, Sec13, Sec14l2, Sec14l4, Sec16a, Sec16b, Sec23b, Sec24c, Sec61a1, Seh1l, Sel1l3, Selenoi, Selenot, Selenov, Sema3b, Sema4b,
Sema6d, Sema7a, Septin6, Serinc2, Serp1, Serpinb2, Serpinb8, Serpinb9h, Serpinf1, Sertad3, Sestd1, Set, Setbp1, Sfpq, Sfxn5, Sgca, Sgcd, Sgcg, Sgf29, Sgk1, Sgsm3, Sgtb, Sh2b3, Sh2d4a, Sh3bgrl,
Sh3bgrl2, Sh3bp1, Sh3bp5l, Sh3kbp1, Shc1, Shc3, Shisa5, Shisal1, Shox2, Shroom3, Shtn1, Siae, Sigirr, Sik2, Sik3, Sin3b, Sipa1l2, Ski, Slain2, Slc15a3, Slc16a2, Slc16a3, Slc16a4, Slc18b1, Slc19a1,
Slc19a3, Slc1a1, Slc20a1, Slc25a17, Slc25a27, Slc25a32, Slc25a36, Slc25a37, Slc26a2, Slc27a3, Slc29a3, Slc33a1, Slc35a5, Slc35c1, Slc35d1, Slc35e1, Slc35f2, Slc35g1, Slc36a1, Slc38a12, Slc38a2, Slc39a6, Slc41a2, Slc4a4, Slc50a1,
Slc7a11, Slfn5, Slx4, Smad6, Smad7, Smap2, Smarcad1, Smarcal1, Smarcc1, Smchd1, Smim11, Smim14, Smndc1, Sms, Smtn, Snap47, Snph, Snrnp27, Snrpb, Snrpd1, Sntb2, Snx3, Snx6, Socs2, Sorbs2,
Sorcs2, Sost, Sp100, Sp110, Spag9, Spocd1, Spopl, Spp1, Sppl3, Sprr1a, Spry2, Spry4, Sqor, Srp72, Srpk1, Srpx, Srrd, Srsf1, Srsf6, Srsf9, Ssbp2, Sspn, Ssr1, Ssrp1, Ssu72,
Ssx2ip, St3gal2, St3gal4, St3gal5, St6galnac5, Stab1, Stac, Stard5, Stard7, Stat5b, Stau1, Stc1, Stc2, Steap3, Stim2, Sting1, Stk3, Stk38l, Stk39, Stkld1, Stmn3, Stom, Strap, Stx17, Stx1a,
Stx6, Stxbp5, Stxbp6, Styk1, Sulf1, Surf4, Susd6, Swt1, Syce3, Syde1, Syncrip, Syngr2, Synj2bp, Synpo2, Syt14, Sytl3, Tacc1, Tacstd2, Taf8, Tagln, Taldo1, Tamalin, Tango2, Taok3, Tap1,
Tarbp2, Tasor, Tax1bp3, Tbc1d20, Tbcel, Tbx3, Tcaim, Tcea3, Tceal3, Tceal5, Tceanc2, Tcf3, Tcf7, Tcn2, Tcof1, Tdp1, Tedc2, Tent2, Tent4b, Terf2ip, Tex2, Tfpt, Tgfbi, Tgfbr3, Tgif1,
Tgm2, Thap11, Thap12, Thbs1, Thbs2, Themis2, Thoc6, Thy1, Tia1, Timm17a, Timp3, Tjp2, Tkt, Tlcd1, Tlr3, Tm2d2, Tm2d3, Tm4sf1, Tmed9, Tmem106a, Tmem109, Tmem117, Tmem120a, Tmem127, Tmem131l,
Tmem138, Tmem140, Tmem147, Tmem150a, Tmem158, Tmem183a, Tmem184b, Tmem200a, Tmem219, Tmem245, Tmem263, Tmem41a, Tmem50a, Tmem63b, Tmem64, Tmem87a, Tmod2, Tmx1, Tnfaip3, Tnfaip8l3, Tnfrsf11a, Tnfrsf11b, Tnfrsf14, Tnfsf10, Tnfsf9,
Tnip1, Toe1, Tomm34, Tor1b, Tor2a, Tor4a, Tox, Tpd52l2, Tpm2, Tpra1, Tra2a, Traf3, Trafd1, Trank1, Trappc2b, Trappc3, Trappc6b, Trib2, Trib3, Trim14, Trim2, Trim21, Trim23, Trim25, Trim38,
Trim55, Trim69, Trim8, Trio, Triobp, Trmt10a, Trmt10b, Trnp1, Tsacc, Tsc22d3, Tshr, Ttc13, Ttc14, Ttc3, Ttc33, Ttc39b, Ttl, Ttll3, Tuba1c, Tuba4a, Tubb4b, Tusc1, Txndc11, Txndc5, Txnrd1,
Tymp, Uba5, Uba7, Ubac2, Ubash3b, Ube2e3, Ube2j2, Ube2s, Ubl7, Ubqln1, Ubr2, Ubr7, Ubxn2a, Ubxn8, Ufd1, Ulbp1, Unc5b, Unc93b1, Upp1, Urm1, Usf2, Usp13, Usp22, Usp28, Usp33,
Usp39, Vamp5, Vapa, Vcl, Vdac1, Vezf1, Vgll3, Vipas39, Vmp1, Vps4a, Vps53, Vti1b, Wasf1, Wasf3, Washc3, Wbp2, Wdr1, Wdr18, Wdr26, Wdr48, Wnt2b, Wnt5b, Wrnip1, Wsb1, Wsb2,
Xaf1, Xrn1, Xrra1, Yipf4, Ykt6, Yme1l1, Ypel3, Zbtb18, Zbtb2, Zbtb34, Zbtb38, Zbtb40, Zc3h14, Zcwpw2, Zdhhc3, Zeb1, Zfas1, Zfc3h1, Zfp14, Zfp36l2, Zfp90, Zfp91, Zfpm2, Zfyve1, Zfyve28,
Zmat5, Zmpste24, Zmynd19, Zranb3, Zscan18
